GLG1
Homo sapiens, Harmonizome dataset CM4AI KOLF21J CRISPRi Gene Perturbation Atlas

golgi glycoprotein 1.  (NCBI Entrez Gene Database, 2734)

Set type: gene perturbation
Association: gene-gene perturbation associations by differential expression of gene A following perturbation of gene B
Measurement: gene expression by RNA-seq

Increased expression (212):
ZP1 ADGRG1 PROC PRR35 SPINK6 TNR CSTL1 ADGRA1 KCTD4 BCO1 MTTP WNT16 PADI1 TRPM2 NRN1 TNNI1 CRB1 VXN MT1A DIPK1C EZHIP NYX SPATA46 SPAG6 CABCOCO1
CYP2F1 DBH DNAJC22 DMP1 TXNDC8 ARHGDIB ELAVL4 OR5AN1 P2RY6 DUXB AKR7L CSAG1 GJA3 LY86 SOX14 SLC10A5 TMEM132C GPAT2 LGALS4 DIO3 MUC22 CLEC5A SPP2 BSX ADAMTSL5
MFAP5 NEU4 TYRP1 PLCH2 NUGGC CASP5 NR4A3 RS1 C1QTNF9B CCDC134 MYH7 VGLL2 PNLIPRP1 GBP1 SFTPA1 SLC7A11 DERPC FAM237B TMEM271 CCDC190 GARIN4 MAJIN PRRT1B MAP3K4-AS1 TBC1D3I
PROX2 SMPX FOXC1 ATP13A5 VIT CHRD MRPL3 LDHAL6B TMEM235 PDE12 C1QL4 VCX3B GPR132 GPR85 ASIC3 BEST3 ABCA8 ARMCX5-GPRASP2 C11orf71 FOXC2 SCPPPQ1 ARSH EXTL1 C20orf144 NUTM2B
OR52N4 ASTL PRND PRPH WFDC10A GDPD3 GSTA2 CRHBP POGZ GPR62 BCL2L15 DCT CHI3L2 TECRL VWA7 EDN1 ETNPPL QNG1 NOG KRT222 RNASE11 TBC1D10C WFDC9 SLC40A1 SERINC4
NPHS2 KIF4B PRR15L VWA3B HTR4 CSF1R DCAF4L1 PASD1 CD226 GHRH ANKRD30B MNX1 OR5A1 SOST BTBD16 TRIML1 IL23R PCDHGA12 GOLGA8K SLC17A3 PCDHAC2 GREM1 ALDH3A1 EFCC1 FOXB2
FOXG1 CHRDL2 ASCL2 SGCA FAIM2 ANAPC10 ALLC CREBBP ZBTB9 CACNA1B FAM120AOS FGD6 RHPN1 PFKFB4 CSRP1 SPARC MAP2K5 COQ2 SPNS2 CSNK1G2 STAG3 GMEB1 SHROOM3 PTPRQ ITGA11
XIAP RUNX1 ARPP19 SDC3 RBM12B ESRP1 FANCD2 NRG1 FBLL1 TRIM16 SLC22A17 ATG12 OCEL1 MATN2 UGDH NOS1 DOCK6 TRIM9 CNRIP1 FNDC5 ZC3H3 ZNF2 PPP1R37 MND1 ARHGEF26
DNMT3B CCDC175 CYP2S1 LRATD2 LURAP1 TIMM10B FDX2 RFC3 TUBB2A PNPT1 CAPNS1 LPCAT2

Decreased expression (113):
GLG1, PRDM1, SP100, SCRG1, WAS, MYL5, OTOF, OAS3, HCRT, MCHR1, COL11A2, ZNF471, ANKRD33, LTBR, DUSP10, KIF19, GALR3, C1QL2, C3, CNTFR, TGM1, C17orf78, CD48, GAMT, CTXND1,
TRPM5, SPHKAP, COL20A1, RGS4, GJA5, DOCK1, IZUMO4, GNAT3, COLEC10, CCDC178, SPACA9, CD5, SPATA9, PSCA, TEKT2, FAM209A, HJURP, NARS2, AIDA, FASTKD1, GSG1L, FLNC, SLC22A14, NIBAN3, GPR183,
DHX57, C18orf32, IFT88, EVA1B, LMBR1L, KRABD2, SLC41A3, LDHD, IRX3, TLR3, SFRP4, EPB41L1, RBM28, ERLIN1, CASC3, ZNF814, EML1, CRACDL, USP50, DDX5, TICAM1, FBXL16, HMCN1, ANKS1B, HS6ST2,
PDE4C, GLB1L2, CRYBA4, MAP6, JUN, CHRNB3, CRIP2, CDK1, CDC25A, BFAR, UTP6, F11, PTMA, COL10A1, AGPAT1, ST3GAL6, NIPBL, ROGDI, CDK3, CNOT1, FEZ1, ASH2L, SMARCD3, C6orf47, GALR1,
MEGF10, ITSN1, ACTG2, NUSAP1, INCA1, FADS6, TMEM229A, RLN1, MMP24, GUSB, MYH15, TMEM256, PHC1
